Organism: Homo sapiens
Source: Enrichr library L1000 Kinase and GPCR Perturbations
Set type: genes differentially expressed after knockdown, knockout, mutation or overexpression of the named gene
Resource: https://clue.io/

Up-regulated or higher (300):
APCS, H6PD, ARSD, GMEB2, DHDDS, QSER1, NXF1, ZFTRAF1, SLC2A4, RPL32, LUZP1, GPR32, TRAPPC6A, YY2, ZNF345, LMX1B, SMURF1, EXO5, STXBP6, LSS, MTMR3, ASPH, GPR27, EDN3, LOC100507164,
ZNF768, MRTFA, CAPN11, PLA2G12A, HIF1AN, DNAJC17, OTUD7B, IGHV5-78, BMPR2, PI4KB, FBXW10B, TAPT1, ZMYM5, EEA1, ITGB3, ZNF225, CHD1L, SIK2, WDR37, SPATA2L, OR3A1, ARF3, FBXL5, PLEKHS1, MEGF8,
ERF, ZMAT3, TGFBRAP1, MRPL40, RASAL2, EEF1G, LPCAT3, EXTL1, ATXN7, RCOR3, PDCD2, TARS2, TEX28, ACE, VPS53, THRA, ABO, ZCWPW1, H2BC21, HSPA4, GPR88, HHIPL2, AFF1, FAT1, MFSD12,
RREB1, ABCC10, FBXL18, ADAM15, TASP1, DOP1A, TK2, CTIF, IFT54, GADD45A, RPS3, DCAF11, HSD3B1, PNPLA2, AAK1, APAF1, UBB, ZNF79, HLA-E, RPS10, KLF12, TMEM212, DNAJC28, ARMH3, ZBTB3,
TRPC2, JRKL, BCKDHA, ERAP1, MR1, RETREG2, RAB40A, AMBRA1, WDR7, ARHGAP26, LLGL1, GPR50, RPS6, PTPRG, MTMR14, TFE3, DNAL4, MKRN3, EVI5, SH2B2, MYO1C, MINDY1, RUNX1, TAS2R9, LAPTM4A,
HCG4B, DCTN2, RPL9, ERC1, JPH3, L2HGDH, ST8SIA5, WNT8B, SPI1, TULP1, H3-4, IST1, RXFP3, SLC2A11, LOC100130741, NDST1, TMEM115, H2BC15, EOGT, PEX14, TAOK2, ZPR1P1, HNRNPUL2, GPR137, VCPIP1,
EPCIP, PRR14L, SH2B1, CLN8, CNOT4, ALDOC, CUL9, KCMF1, PPARA, ZFYVE26, VPS54, NDUFB4, ERCC2, LMTK2, DDO, HNF4A, SNX16, BIN2, TAF13, RRP12, BAG6, RPL3, NPHP1, NR5A1, SAP30L,
SLC9A6, ZMYM6, ABCB11, C3orf36, TSHZ2, ATP5F1B, MUL1, PYGL, TBX1, TEX261, LECT2, CACNA1C, MVK, TAF1, CSF2, GH2, XIAP, MPIG6B, FBXO21, SPINT3, NF2, ABCA2, CST5, DENND2D, CASS4,
SENP5, LOC100131510, PLXND1, GTPBP1, AKAP9, AACS, CCDC57, KCNQ4, STK38, TMEM53, NFS1, APOA2, HPS6, ROS1, DLGAP4, PHLPP1, LNPEP, STN1, PTPRO, PRCC, ELP6, P2RX3, CBY1, SREBF2, RPS20,
POU4F3, SCFD1, VPS45, MTRF1, VPS8, IL22, PRDM2, RRAS, DGKE, EFNA4, ZFR, CNTN2, TECPR2, TGFB1, FSCN2, HIP1, TNFAIP1, THAP7, TOX4, JADE2, NFRKB, ARHGEF12, C5AR2, IFT38, TMEM177,
NCSTN, BAHD1, CYP7A1, CAPN2, TMEM63A, MBL1P, ESS2, IRGQ, RPAP2, AFDN, BBLN, LAIR2, PPP6R1, TPT1, ZNF394, CARD9, LATS1, UCP1, SUPT7L, BTBD7, TRIP11, CYP46A1, ALDH1L1, ZNF112, KLHL22,
PLA2G15, MKRN1, RNF39, SFI1, ZNF224, ACVR1B, RHBDL1, KCND3, INTS3, HSPA9, MTMR12, BRSK2, ZNF254, CHRNA6, CPS1-IT1, GLMN, CAT, TNN, KLHL21, CUL7, AKAP5, FLII, MAP1A, PPP1R13B, DESI1

Down-regulated or lower (300):
AARS1, ABCB4, ABCG4, ACP1, ACR, ACVR2B, ADAM30, ADD2, ADRA1A, ADTRP, AKAP6, AKR7A2, ALX4, AMELY, AMIGO2, ANAPC1, APOBEC2, APPL2, ARK2N, ART1, ASB1, ASF1B, ATG5, AVPR1B, B3GALT2,
BCL9, BHLHE40, BIRC5, BLMH, BOLA1, BRD9, BTN1A1, BUB1, C11orf58, C6orf47, CACNA1A, CACNG1, CACTIN, CAPN10, CASQ2, CCDC86, CCNJ, CDC20, CDC25C, CDCA8, CDH19, CDK2AP2, CENPF, CFAP70, CFAP74,
CHAT, CLEC4M, CLIP1, COLEC10, COPS6, CRTC1, CRYGA, CSNK2B, CSRP3, CTAGE1, CTRL, CUBN, CUL3, CUZD1, CYLC1, CYLC2, CYP2A7P1, DCAF15, DDX39A, DDX51, DLK2, DNPH1, DPYSL4, DRG1, DSTNP2,
E2F1, EDAR, EEF1AKMT2, ELAVL2, ESPL1, EVI2B, EXO1, F9, FAM204A, FANCC, FAT4, FEN1, FKBP4, FOXO3, FRG1, FSHR, GAB2, GABRR2, GADD45GIP1, GALK1, GFPT1, GGTLC2, GINS3, GK2, GMPPA,
GRM2, GTSE1, HAUS5, HCN4, HGH1, HJURP, HMBS, HMGB3P1, HNRNPA3, HOXD9, HPRT1, HRC, HSPG2, HTR1D, IFNA10, IL33, IMPG2, INCENP, INPP5D, ITPR1, ITSN2, KBTBD2, KCNJ10, KCNJ9, KHDRBS3,
KHK, KIAA1654, KIF15, KIF20B, KIF22, KIF24, KLHL3, KLK15, LGALS8, LIG3, LOC100128640, LOC100507284, LRRC20, LSM4, LYZL6, MAK, MBD1, MBTPS2, MICU1, MID1, MIOS, MIR600HG, MIS18A, MKS1, MPL,
MRPL12, MRPL58, MRPS16, MTDH, MTMR8, MTMR9, MTNAP1, MYCNOS, MYF6, MYH15, NCAPH, NCOA3, NECTIN3, NEIL3, NFKB2, NIF3L1, NKX6-1, NRF1, NRP2, NTSR1, NUP93, NYX, OBSCN, OGG1, OR12D3,
OR5I1, OR7A17, OR7C2, ORC6, OSBPL10, P2RY10, PANK4, PARD3, PCF11, PCIF1, PCNP, PDE11A, PDHX, PGK2, PHGDH, PIK3C3, PIK3R3, PIWIL2, PKMYT1, PLA2G2D, PLA2G4A, PLIN2, PLK1, PLK4, PLSCR1,
POLB, POLD3, POLE, POLM, PPP2CB, PPP3CB, PPY, PRCP, PRDM10, PRDM16, PRDM5, PRELID3B, PRPH2, PRPS1L1, PRR16, PRRC2A, PRSS3, PSMC3IP, PTTG3P, PWP1, PZP, RAD9A, RAI14, RASSF7, RBM12,
RNASEH2A, RPL15, RPS7, RRM1, RRM2, RTEL1, RUBCNL, RXRG, S100A4, SCGB1D2, SDHB, SELENOF, SERP1, SFSWAP, SIGIRR, SKA1, SLC38A4, SLC4A4, SLC6A15, SLC6A6, SLC9A5, SLCO1A2, SMAD9, SMNDC1, SMPD2,
SNRPA, SNRPA1, SOX30, SPCS1, SPP2, STK16, SURF2, SUZ12, SVEP1, TACR3, TAF4, TBL1Y, TCF3, TCP10L3, TDG, TEDC2, THOP1, THSD7A, TIMM17B, TIMM9, TPM1, TPM3, TRAIP, TRMT11, TRMT2A,
TSPAN4, TSPAN9, TSSK1B, TTC23, TUBB3, TUBB6, TXNRD1, TYMS, UNC5C, USP46, UTS2, UVRAG, VGLL3, WDR12, WDR55, WDR74, WRN, ZBP1, ZMYM3, ZNF202, ZNF3, ZNF747, ZNF76, ZSCAN32, ZWINT

Gene set: PRKAA1 knockdown 96h A549
